nicardipine-6297
Homo sapiens, Harmonizome dataset CMAP Signatures of Differentially Expressed Genes for Small Molecules

Set type: small molecule perturbation
Association: gene-small molecule associations by differential expression of gene following small molecule perturbation
Measurement: gene expression by microarray

Increased expression (99):
AAMDC, ABCA2, ABHD17B, ACSBG1, AFF3, AGRP, ARMCX4, ATAT1, ATP9B, B4GALT1, B9D1, CA9, CACNA2D1, CCT6B, CDH8, CDK6, CEACAM6, CFAP410, CGA, CNPY4, CSF1, CTNS, DMBT1, DPY19L1, DTX2P1-UPK3BP1-PMS2P11,
EHF, EIF4G2, FBXO22, FLT1, GLS2, GRM1, GSTCD, H4C2, HOXC5, ICOSLG, IMPG2, IRAK4, ITPK1, KANK1, KANSL1L, KERA, KHSRP, KIF21B, KIR2DL3, KLHL1, KMT5A, KRT2, KRT6B, LMBR1L, LOC81691,
MAPK8IP3, MEOX2, MFGE8, MFNG, MFSD6, MTA2, MVP, NFKB2, NME5, NPFFR1, NUMA1, PAX2, PDE4DIP, PGPEP1, PLA2G6, PML, POU2F2, PPIAL4A, PRODH2, PTBP3, PTCH1, PTGIS, RANGAP1, SCN11A, SCN8A,
SIRPA, SIRT5, SIX2, SORBS1, SPTBN1, SSX3, ST3GAL6, ST6GALNAC5, STS, STX2, TAF1, THEMIS2, TNFAIP2, TRIM14, TRIM29, TTLL3, UCP2, UTP14A, VAV3, VNN2, WAPL, WDR1, WDR76, WSB1

Decreased expression (99):
- SLC1A3 (solute carrier family 1 member 3)
- STBD1 (starch binding domain 1)
- MEIS1 (Meis homeobox 1)
- TIMM50 (translocase of inner mitochondrial membrane 50)
- TCIRG1 (T cell immune regulator 1, ATPase H+ transporting V0 subunit a3)
- POLH (DNA polymerase eta)
- CYP26B1 (cytochrome P450 family 26 subfamily B member 1)
- IRF9 (interferon regulatory factor 9)
- COQ6 (coenzyme Q6, monooxygenase)
- RPUSD2 (RNA pseudouridine synthase domain containing 2)
- FLCN (folliculin)
- PGGT1B (protein geranylgeranyltransferase type I subunit beta)
- HDAC5 (histone deacetylase 5)
- CHPF (chondroitin polymerizing factor)
- TIMM10B (translocase of inner mitochondrial membrane 10B)
- ZNF280D (zinc finger protein 280D)
- DHX38 (DEAH-box helicase 38)
- RAB5B (RAB5B, member RAS oncogene family)
- ANKRD40 (ankyrin repeat domain 40)
- DIXDC1 (DIX domain containing 1)
- SREBF1 (sterol regulatory element binding transcription factor 1)
- MED15 (mediator complex subunit 15)
- PCBP4 (poly(rC) binding protein 4)
- FBXL2 (F-box and leucine rich repeat protein 2)
- C6orf47 (chromosome 6 open reading frame 47)
- IFNAR1 (interferon alpha and beta receptor subunit 1)
- TUBA3C (tubulin alpha 3c)
- SLC35H1 (solute carrier family 35 member H1)
- MBTD1 (mbt domain containing 1)
- NLRX1 (NLR family member X1)
- ZBTB10 (zinc finger and BTB domain containing 10)
- MCRS1 (microspherule protein 1)
- ULK1 (unc-51 like autophagy activating kinase 1)
- MSL2 (MSL complex subunit 2)
- ACAD8 (acyl-CoA dehydrogenase family member 8)
- WBP1L (WW domain binding protein 1 like)
- SCRN3 (secernin 3)
- HOXC4 (homeobox C4)
- BEX1 (brain expressed X-linked 1)
- DENND4A (DENN domain containing 4A)
- MTG1 (mitochondrial ribosome associated GTPase 1)
- ERN2 (endoplasmic reticulum to nucleus signaling 2)
- TRPV1 (transient receptor potential cation channel subfamily V member 1)
- GNG4 (G protein subunit gamma 4)
- CTSO (cathepsin O)
- CHST12 (carbohydrate sulfotransferase 12)
- VASH2 (vasohibin 2)
- MFSD12 (major facilitator superfamily domain containing 12)
- MAP3K20 (mitogen-activated protein kinase kinase kinase 20)
- LOC202181
- URGCP (upregulator of cell proliferation)
- RAB11FIP1 (RAB11 family interacting protein 1)
- CENPQ (centromere protein Q)
- DHX57 (DExH-box helicase 57)
- MANEA (mannosidase endo-alpha)
- EEIG1 (estrogen-induced osteoclastogenesis regulator 1)
- AUH (AU RNA binding methylglutaconyl-CoA hydratase)
- CASD1 (CAS1 domain sialic acid O acetyltransferase 1)
- ZMAT3 (zinc finger matrin-type 3)
- FPGS (folylpolyglutamate synthase)
- ZSCAN16 (zinc finger and SCAN domain containing 16)
- USB1 (U6 snRNA biogenesis phosphodiesterase 1)
- TMEM62 (transmembrane protein 62)
- ZNF747 (zinc finger protein 747)
- SLITRK5 (SLIT and NTRK like family member 5)
- GSR (glutathione-disulfide reductase)
- MAGEA3 (MAGE family member A3)
- SCAI (suppressor of cancer cell invasion)
- ABCA5 (ATP binding cassette subfamily A member 5)
- SH3TC2 (SH3 domain and tetratricopeptide repeats 2)
- FAM169A (family with sequence similarity 169 member A)
- TBC1D31 (TBC1 domain family member 31)
- IGSF3 (immunoglobulin superfamily member 3)
- KDM5C (lysine demethylase 5C)
- PLEKHO2 (pleckstrin homology domain containing O2)
- FANCF (FA complementation group F)
- TMEM156 (transmembrane protein 156)
- ABCA11P (ATP binding cassette subfamily A member 11, pseudogene)
- BBOF1 (basal body orientation factor 1)
- SCN1B (sodium voltage-gated channel beta subunit 1)
- ZNF675 (zinc finger protein 675)
- BICRA (BRD4 interacting chromatin remodeling complex associated protein)
- LRFN3 (leucine rich repeat and fibronectin type III domain containing 3)
- FA2H (fatty acid 2-hydroxylase)
- GMIP (GEM interacting protein)
- BBS7 (Bardet-Biedl syndrome 7)
- PROSER1 (proline and serine rich 1)
- NDE1 (nudE neurodevelopment protein 1)
- ZNF767P (zinc finger family member 767, pseudogene)
- PLCD1 (phospholipase C delta 1)
- GAL3ST4 (galactose-3-O-sulfotransferase 4)
- DFFB (DNA fragmentation factor subunit beta)
- GALNT12 (polypeptide N-acetylgalactosaminyltransferase 12)
- DYNC1I1 (dynein cytoplasmic 1 intermediate chain 1)
- IMPDH1 (inosine monophosphate dehydrogenase 1)
- KDM4D (lysine demethylase 4D)
- TSPAN8 (tetraspanin 8)
- QTRT1 (queuine tRNA-ribosyltransferase catalytic subunit 1)
- SLC12A9 (solute carrier family 12 member 9)
